CPC006 HCC515 6H-r406-10.0
Homo sapiens, Enrichr library LINCS L1000 Chem Pert

Set type: genes differentially expressed after treatment with a drug or compound
Resource: https://clue.io/

Up-regulated or higher (29):
ERAP1, NPHP4, RAP1GAP, GPER1, CNPPD1, XPNPEP2, FBXO24, DBP, ACTB, RAB11B, BABAM1, ANGPT2, PSMB10, DSP, CASKIN2, ATXN10, CALU, GPATCH8, CBLL1, ITGB4, SCTR, HDC, ATF4, ELK4, ARID5B,
MAGI1, CGGBP1, MPP3, CLEC4A

Down-regulated or lower (50):
- ACSBG1 (acyl-CoA synthetase bubblegum family member 1)
- ADSL (adenylosuccinate lyase)
- AGFG2 (ArfGAP with FG repeats 2)
- AKR1B1 (aldo-keto reductase family 1 member B)
- AP1M2 (adaptor related protein complex 1 subunit mu 2)
- ARHGAP35 (Rho GTPase activating protein 35)
- ATP2B3 (ATPase plasma membrane Ca2+ transporting 3)
- BRD3OS (BRD3 opposite strand)
- CACNA1I (calcium voltage-gated channel subunit alpha1 I)
- CCL18 (C-C motif chemokine ligand 18)
- CDC27 (cell division cycle 27)
- CEP72 (centrosomal protein 72)
- CFLAR (CASP8 and FADD like apoptosis regulator)
- CHD8 (chromodomain helicase DNA binding protein 8)
- CTBP2 (C-terminal binding protein 2)
- DDX31 (DEAD-box helicase 31)
- DICER1 (dicer 1, ribonuclease III)
- DKK3 (dickkopf Wnt signaling pathway inhibitor 3)
- DNASE2 (deoxyribonuclease 2, lysosomal)
- EIF2B3 (eukaryotic translation initiation factor 2B subunit gamma)
- EN1 (engrailed homeobox 1)
- EXT1 (exostosin glycosyltransferase 1)
- EXT2 (exostosin glycosyltransferase 2)
- FAM50A (family with sequence similarity 50 member A)
- FAT1 (FAT atypical cadherin 1)
- FTCD (formimidoyltransferase cyclodeaminase)
- HFE (homeostatic iron regulator)
- HLA-DMA (major histocompatibility complex, class II, DM alpha)
- HLTF (helicase like transcription factor)
- HNRNPAB (heterogeneous nuclear ribonucleoprotein A/B)
- HOMER2 (homer scaffold protein 2)
- HTR2C (5-hydroxytryptamine receptor 2C)
- IGFBP1 (insulin like growth factor binding protein 1)
- INF2 (inverted formin 2)
- ING1 (inhibitor of growth family member 1)
- KNG1 (kininogen 1)
- LINC01565 (long independently transcribed non-coding RNA 1565)
- LPGAT1 (lysophosphatidylglycerol acyltransferase 1)
- LRFN4 (leucine rich repeat and fibronectin type III domain containing 4)
- MIIP (migration and invasion inhibitory protein)
- MTCL1 (microtubule crosslinking factor 1)
- NR4A2 (nuclear receptor subfamily 4 group A member 2)
- PTMA (prothymosin alpha)
- RRN3 (RNA polymerase I transcription factor RRN3)
- SH3BP5 (SH3 domain binding protein 5)
- SLC19A4P (solute carrier family 19 member 4, pseudogene)
- SLC27A3 (solute carrier family 27 member 3)
- TBC1D1 (TBC1 domain family member 1)
- TCERG1 (transcription elongation regulator 1)
- URI1 (URI1 prefoldin like chaperone)
